Avosentan
Homo sapiens, Enrichr library Proteomics Drug Atlas 2023

Set type: proteins whose abundance changes after treatment with a compound
Resource: https://www.nature.com/articles/s41587-022-01539-0

Up-regulated or higher (146):
- ZDHHC21 (zDHHC palmitoyltransferase 21)
- TTLL4 (tubulin tyrosine ligase like 4)
- PPHLN1 (periphilin 1)
- ZSCAN21 (zinc finger and SCAN domain containing 21)
- SLC49A4 (solute carrier family 49 member 4)
- PIP (prolactin induced protein)
- MATR3 (matrin 3)
- SLC25A29 (solute carrier family 25 member 29)
- ZNF777 (zinc finger protein 777)
- TXNRD3 (thioredoxin reductase 3)
- SH3D19 (SH3 domain containing 19)
- ZNF655 (zinc finger protein 655)
- SERINC5 (serine incorporator 5)
- MTG1 (mitochondrial ribosome associated GTPase 1)
- USP6NL (USP6 N-terminal like)
- HLA-A (major histocompatibility complex, class I, A)
- TRAF4 (TNF receptor associated factor 4)
- VAV1 (vav guanine nucleotide exchange factor 1)
- CNKSR1 (connector enhancer of kinase suppressor of Ras 1)
- NEK4 (NIMA related kinase 4)
- CHTF8 (chromosome transmission fidelity factor 8)
- DCUN1D3 (defective in cullin neddylation 1 domain containing 3)
- TCTN2 (tectonic family member 2)
- SLC25A52 (solute carrier family 25 member 52)
- ELK1 (ETS transcription factor ELK1)
- ZNF92 (zinc finger protein 92)
- PROSER1 (proline and serine rich 1)
- PCSK6 (proprotein convertase subtilisin/kexin type 6)
- TMEM94 (transmembrane protein 94)
- MAGEA2 (MAGE family member A2)
- CCNE1 (cyclin E1)
- SEC14L4 (SEC14 like lipid binding 4)
- NUDT18 (nudix hydrolase 18)
- ACTBL2 (actin beta like 2)
- MAP3K11 (mitogen-activated protein kinase kinase kinase 11)
- ZNF292 (zinc finger protein 292)
- PDE4DIP (phosphodiesterase 4D interacting protein)
- BRD10 (bromodomain containing 10)
- SYNE3 (spectrin repeat containing nuclear envelope family member 3)
- SPOP (speckle type BTB/POZ protein)
- ENTPD4 (ectonucleoside triphosphate diphosphohydrolase 4)
- SLC67A1 (solute carrier family 67 member 1)
- ERP44 (endoplasmic reticulum protein 44)
- MOCS1 (molybdenum cofactor synthesis 1)
- FAM193B (family with sequence similarity 193 member B)
- TNFRSF6B (TNF receptor superfamily member 6b)
- ZNF639 (zinc finger protein 639)
- ABHD17A (abhydrolase domain containing 17A, depalmitoylase)
- B3GLCT (beta 3-glucosyltransferase)
- SLC35E1 (solute carrier family 35 member E1)
- ARNT (aryl hydrocarbon receptor nuclear translocator)
- MITD1 (microtubule interacting and trafficking domain containing 1)
- UEVLD (UEV and lactate/malate dehyrogenase domains)
- RGPD2 (RANBP2 like and GRIP domain containing 2)
- ZNF428 (zinc finger protein 428)
- ABAT (4-aminobutyrate aminotransferase)
- DENND4A (DENN domain containing 4A)
- UBR7 (ubiquitin protein ligase E3 component n-recognin 7)
- CCDC71 (coiled-coil domain containing 71)
- HRH1 (histamine receptor H1)
- SMARCA2 (SWI/SNF related BAF chromatin remodeling complex subunit ATPase 2)
- MKX (mohawk homeobox)
- RNF26 (ring finger protein 26)
- ZNF185 (zinc finger protein 185 with LIM domain)
- ULBP3 (UL16 binding protein 3)
- ACTR3B (actin related protein 3B)
- ZNF174 (zinc finger protein 174)
- CNTROB (centrobin, centriole duplication and spindle assembly protein)
- DAB2IP (DAB2 interacting protein)
- SMG6 (SMG6 nonsense mediated mRNA decay factor)
- MYT1 (myelin transcription factor 1)
- ADGRL1 (adhesion G protein-coupled receptor L1)
- RFX7 (regulatory factor X7)
- CPPED1 (calcineurin like phosphoesterase domain containing 1)
- ZKSCAN1 (zinc finger with KRAB and SCAN domains 1)
- ABCA13 (ATP binding cassette subfamily A member 13)
- SEZ6L2 (seizure related 6 homolog like 2)
- ITPRIPL1 (ITPRIP like 1)
- ANK3 (ankyrin 3)
- BRCA1 (BRCA1 DNA repair associated)
- CBFA2T2 (CBFA2/RUNX1 partner transcriptional co-repressor 2)
- PRF1 (perforin 1)
- TPRG1L (tumor protein p63 regulated 1 like)
- GUSB (glucuronidase beta)
- HNRNPK (heterogeneous nuclear ribonucleoprotein K)
- SGSH (N-sulfoglucosamine sulfohydrolase)
- AMOTL2 (angiomotin like 2)
- BTN2A1 (butyrophilin subfamily 2 member A1)
- KAT14 (lysine acetyltransferase 14)
- TRNP1 (TMF1 regulated nuclear protein 1)
- TNXB (tenascin XB)
- CAMKK1 (calcium/calmodulin dependent protein kinase kinase 1)
- BAIAP2 (BAR/IMD domain containing adaptor protein 2)
- S100PBP (S100P binding protein)
- PRR5 (proline rich 5)
- PPP1R12B (protein phosphatase 1 regulatory subunit 12B)
- ITPKA (inositol-trisphosphate 3-kinase A)
- MGAT4B (alpha-1,3-mannosyl-glycoprotein 4-beta-N-acetylglucosaminyltransferase B)
- MTUS2 (microtubule associated scaffold protein 2)
- ZFP36L1 (ZFP36 like 1 zinc finger CCCH-type)
- DCLRE1B (DNA cross-link repair 1B)
- CREG1 (cellular repressor of E1A stimulated genes 1)
- HEATR5A (HEAT repeat containing 5A)
- HPCAL4 (hippocalcin like 4)
- B4GALT7 (beta-1,4-galactosyltransferase 7)
- ADAT2 (adenosine deaminase tRNA specific 2)
- AREL1 (apoptosis resistant E3 ubiquitin protein ligase 1)
- KMT2B (lysine methyltransferase 2B)
- MARCHF6 (membrane associated ring-CH-type finger 6)
- LMTK2 (lemur tail kinase 2)
- AP1S2 (adaptor related protein complex 1 subunit sigma 2)
- GPN2 (GPN-loop GTPase 2)
- GALNS (galactosamine (N-acetyl)-6-sulfatase)
- SLC30A5 (solute carrier family 30 member 5)
- ABCB8 (ATP binding cassette subfamily B member 8)
- AXL (AXL receptor tyrosine kinase)
- MANEA (mannosidase endo-alpha)
- ZNF691 (zinc finger protein 691)
- CUL9 (cullin 9)
- ZNF124 (zinc finger protein 124)
- RAPGEF2 (Rap guanine nucleotide exchange factor 2)
- ADPRH (ADP-ribosylarginine hydrolase)
- TPCN1 (two pore segment channel 1)
- SIGMAR1 (sigma receptor chaperone 1)
- BBS1 (Bardet-Biedl syndrome 1)
- RASSF8 (Ras association domain family member 8)
- TBC1D30 (TBC1 domain family member 30)
- ABLIM1 (actin binding LIM protein 1)
- PDP2 (pyruvate dehydrogenase phosphatase catalytic subunit 2)
- RXYLT1 (ribitol xylosyltransferase 1)
- CPA4 (carboxypeptidase A4)
- DPY19L2 (dpy-19 like 2)
- GPBP1L1 (GC-rich promoter binding protein 1 like 1)
- M1AP (meiosis 1 associated protein)
- RAPGEF5 (Rap guanine nucleotide exchange factor 5)
- VPS52 (VPS52 subunit of GARP complex)
- AGFG2 (ArfGAP with FG repeats 2)
- MOSPD1 (motile sperm domain containing 1)
- PRPF40B (pre-mRNA processing factor 40B)
- E2F3 (E2F transcription factor 3)
- TP53I11 (tumor protein p53 inducible protein 11)
- ANKRD10 (ankyrin repeat domain 10)
- SLC35F2 (solute carrier family 35 member F2)
- RTL8C (retrotransposon Gag like 8C)
- AGAP2 (ArfGAP with GTPase domain, ankyrin repeat and PH domain 2)
- TBC1D22B (TBC1 domain family member 22B)

Down-regulated or lower (147):
- POLE4 (DNA polymerase epsilon 4, accessory subunit)
- NENF (neudesin neurotrophic factor)
- COMTD1 (catechol-O-methyltransferase domain containing 1)
- PDE6D (phosphodiesterase 6D)
- MSX1 (msh homeobox 1)
- NEB (nebulin)
- LAGE3 (L antigen family member 3)
- KIRREL1 (kirre like nephrin family adhesion molecule 1)
- CD99 (CD99 molecule (Xg blood group))
- KIF3A (kinesin family member 3A)
- DNAH6 (dynein axonemal heavy chain 6)
- IQGAP2 (IQ motif containing GTPase activating protein 2)
- MAPK9 (mitogen-activated protein kinase 9)
- CEP72 (centrosomal protein 72)
- CYP4F22 (cytochrome P450 family 4 subfamily F member 22)
- ADAM22 (ADAM metallopeptidase domain 22)
- PRMT6 (protein arginine methyltransferase 6)
- ENSA (endosulfine alpha)
- COA6 (cytochrome c oxidase assembly factor 6)
- DKK1 (dickkopf Wnt signaling pathway inhibitor 1)
- APOL2 (apolipoprotein L2)
- NOLC1 (nucleolar and coiled-body phosphoprotein 1)
- LGMN (legumain)
- POP5 (POP5 ribonuclease P/MRP subunit)
- FOXJ3 (forkhead box J3)
- RNFT2 (ring finger protein, transmembrane 2)
- EYS (EGF-like photoreceptor maintenance factor)
- SLC2A13 (solute carrier family 2 member 13)
- ERH (ERH mRNA splicing and mitosis factor)
- DOLK (dolichol kinase)
- SLC19A2 (solute carrier family 19 member 2)
- PLEC (plectin)
- HINT2 (histidine triad nucleotide binding protein 2)
- RASSF1 (Ras association domain family member 1)
- TMEM97 (transmembrane protein 97)
- PPT2 (palmitoyl-protein thioesterase 2)
- SERAC1 (serine active site containing 1)
- FLNB (filamin B)
- HSD17B8 (hydroxysteroid 17-beta dehydrogenase 8)
- ZDHHC18 (zDHHC palmitoyltransferase 18)
- ZNF749 (zinc finger protein 749)
- DNAH9 (dynein axonemal heavy chain 9)
- RPLP1 (ribosomal protein lateral stalk subunit P1)
- METTL18 (methyltransferase 18, RPL3 N3(tau)-histidine)
- DYNLT3 (dynein light chain Tctex-type 3)
- OTUD5 (OTU deubiquitinase 5)
- PDE4B (phosphodiesterase 4B)
- RGS12 (regulator of G protein signaling 12)
- HDAC7 (histone deacetylase 7)
- MSANTD2 (Myb/SANT DNA binding domain containing 2)
- ALG3 (ALG3 alpha-1,3- mannosyltransferase)
- ATP6V1F (ATPase H+ transporting V1 subunit F)
- CHD6 (chromodomain helicase DNA binding protein 6)
- INPP5A (inositol polyphosphate-5-phosphatase A)
- ARHGAP44 (Rho GTPase activating protein 44)
- ACTR6 (actin related protein 6)
- TAGLN2 (transgelin 2)
- NAAA (N-acylethanolamine acid amidase)
- ATF3 (activating transcription factor 3)
- FN1 (fibronectin 1)
- SLC25A21 (solute carrier family 25 member 21)
- RNF41 (ring finger protein 41)
- MGST3 (microsomal glutathione S-transferase 3)
- RUFY2 (RUN and FYVE domain containing 2)
- ARMC9 (armadillo repeat containing 9)
- CSNK1G3 (casein kinase 1 gamma 3)
- FSTL1 (follistatin like 1)
- SPATA33 (spermatogenesis associated 33)
- KLHL42 (kelch like family member 42)
- ANKS6 (ankyrin repeat and sterile alpha motif domain containing 6)
- MTERF4 (mitochondrial transcription termination factor 4)
- TCF7 (transcription factor 7)
- FGD1 (FYVE, RhoGEF and PH domain containing 1)
- CLCN3 (Cl-/H+ antiporter 3)
- SEMG2 (semenogelin 2)
- LPIN1 (lipin 1)
- KIAA1217 (KIAA1217)
- SLF2 (SMC5/6 complex localization factor 2)
- SYTL1 (synaptotagmin like 1)
- DEPDC1B (DEP domain containing 1B)
- TUBB4A (tubulin beta 4A class IVa)
- SNX13 (sorting nexin 13)
- RABEP2 (rabaptin, RAB GTPase binding effector protein 2)
- RNF34 (ring finger protein 34)
- ZNF623 (zinc finger protein 623)
- FGFR1OP2 (FGFR1 oncogene partner 2)
- MED29 (mediator complex subunit 29)
- ALKBH5 (alkB homolog 5, RNA demethylase)
- ZNF280B (zinc finger protein 280B)
- NFATC3 (nuclear factor of activated T cells 3)
- SARDH (sarcosine dehydrogenase)
- CAPN5 (calpain 5)
- TNNI3K (TNNI3 interacting kinase)
- HBA1 (hemoglobin subunit alpha 1)
- POMT2 (protein O-mannosyltransferase 2)
- CUX1 (cut like homeobox 1)
- TTPAL (alpha tocopherol transfer protein like)
- ATP5PF (ATP synthase peripheral stalk subunit F6)
- GID4 (GID complex subunit 4 homolog)
- TNFSF9 (TNF superfamily member 9)
- SIRT3 (sirtuin 3)
- PLA2G6 (phospholipase A2 group VI)
- PUS3 (pseudouridine synthase 3)
- MAN2C1 (mannosidase alpha class 2C member 1)
- PAFAH1B2 (platelet activating factor acetylhydrolase 1b catalytic subunit 2)
- MREG (melanoregulin)
- MB21D2 (Mab-21 domain containing 2)
- TRAF3 (TNF receptor associated factor 3)
- SIMC1 (SUMO interacting motifs containing 1)
- CCDC158 (coiled-coil domain containing 158)
- TOB2 (transducer of ERBB2, 2)
- RASSF7 (Ras association domain family member 7)
- GEMIN8 (gem nuclear organelle associated protein 8)
- MRFAP1 (Morf4 family associated protein 1)
- BCL9 (BCL9 transcription coactivator)
- TIMM8A (translocase of inner mitochondrial membrane 8A)
- MXRA7 (matrix remodeling associated 7)
- MIEF1 (mitochondrial elongation factor 1)
- BAHD1 (bromo adjacent homology domain containing 1)
- SP1 (Sp1 transcription factor)
- CTSH (cathepsin H)
- ZNF483 (zinc finger protein 483)
- DHRS7B (dehydrogenase/reductase 7B)
- HYPK (huntingtin interacting protein K)
- KIAA1586 (KIAA1586)
- MBP (myelin basic protein)
- TPST1 (tyrosylprotein sulfotransferase 1)
- RIOX1 (ribosomal oxygenase 1)
- LAMA5 (laminin subunit alpha 5)
- MED30 (mediator complex subunit 30)
- ZNF440 (zinc finger protein 440)
- CDK2AP1 (cyclin dependent kinase 2 associated protein 1)
- PARP12 (poly(ADP-ribose) polymerase family member 12)
- HIPK2 (homeodomain interacting protein kinase 2)
- DENND1A (DENN domain containing 1A)
- WDCP (WD repeat and coiled coil containing)
- HGFAC (HGF activator)
- SORT1 (sortilin 1)
- LRP8 (LDL receptor related protein 8)
- LYST (lysosomal trafficking regulator)
- DUS4L (dihydrouridine synthase 4 like)
- KCTD6 (potassium channel tetramerization domain containing 6)
- PPP1R2B (PPP1R2 family member B)
- MNX1 (motor neuron and pancreas homeobox 1)
- MDM2 (MDM2 proto-oncogene)
- LRRC45 (leucine rich repeat containing 45)
- MRPL33 (mitochondrial ribosomal protein L33)
